Gene list: Gata4 KO mouse GSE11194 sample 510
Species: Mus musculus
Database: Enrichr library Gene Perturbations from GEO
Study: GSE11194
Set type: genes differentially expressed after knockdown, knockout, mutation or overexpression of the named gene
Resource: http://www.ncbi.nlm.nih.gov/geo/

Up-regulated or higher (318):
2200002D01Rik Abcb1a Abcg2 Abhd3 Acta1 Actg1 Actn4 Actr3 Agpat2 Agr2 Akr1b7 Akr1c14 Aldh1a7 Anxa4 App Arf6 Arpc3 Asah1 Aspa Atp5po Atp8b1 AW112010 Azin1 BC094435 Bcl2l15
Bkgd Calm1 Canx Capns1 Capza1 Capzb Casp1 Casp8 Cd24a Cd55 Cd74 Cd9 Cdh1 Cdkn1a Cdkn2b Ceacam1 Ceacam20 Ces2a Ces2b Ces2c Cfl1 Chmp2b Chmp4b Clca1 Clca4a
Cldn2 Cldn3 Cldn7 Clec2h Coxfa4l3 Csnk1a1 Ctnnb1 Cttn Cubn Cyba Cyp4f16 Defa-rs10 Defa-rs2 Defa22 Defa31 Defa4 Dgka Dnpep Dpep1 Dynll1 Ech1 Eeig1 Efhd2 Egln3 Eif1
Eif3f Elovl1 Epcam Ethe1 Ezr Fabp6 Fam3b Fam3d Fbp1 Fdps Gclc Gdpd1 Ghitm Cycs Gm10268 Gm10269 Gm10709 Gm1123 Gm12191 Gm12508 Gm3150 Gm3579 Gm4076 Gm5805 Gm6402
Gm6788 Gmds Gnai3 Gnb2 Gng12 Golm1 Gpx2 Gsdmc Gsdmc2 Gsdmc4 Gsdme Guca2a Gsr Gzmb H1f2 H2-Aa H2-Ab1 H2-DMb1 H2-Eb1 H2bc13 H2bc4 H3f5 Hck Hmgcs1 Hnf4a
Hsd17b2 Hsp90ab1 Hspa1a Hspa1b Idi1 Ido1 Igkv4-55 Insig2 Iqgap2 Isx Itln1 Itprid2 Klk1 Krt18 Krt19 Krt7 Krt8 Laptm4b Lgals3 Lgals6 Lgals9 LOC100048552 LOC100503055 LOC630855 Lpcat3
Ly6m Manf Mep1a Mgat4c Mgst1 Mlf2 Mptx1 Mrfap1 Ms4a8a Msmo1 Mt1 Mt2 Muc17 Muc2 Myl12a Myl12b Myl6 Naaladl1 Naca Naip5 Nars1 Nckap1 Ndfip1 Nipal1 Noct
Nostrin Nptn Nr1h4 Nts Nudt4 Oxct1 Papss1 Parp12 Pdzk1 Perp Pfn1 Pglyrp1 Phgr1 Pla2g4c Pls1 Pnliprp2 Pnp Pof1b Ppia Ppp1ca Ppp1r14d Prdx1 Prr13 Prss23 Prss30
Prss32 Cap1 Pmp22 Qdpr Rac1 Rbm45 Rdh9 Reg3b Reg3g Reg4 Rfk Rhob Rnase4 Rpl10 Rpl10a Rpl13a Rpl14 Rpl17-ps10 Rpl17-ps9 Rpl19 Rpl22 Rpl23a Rpl27 Rpl28 Rpl32
Rpl34 Rpl36 Rpl39-ps1 Rpl6 Rpl7 Rpl7a Rpl8 Rplp2 Rps10 Rps11 Rps16-ps2 Rps18-ps6 Rps19 Rps2 Rps20 Rps23 Rps24 Rps25 Rps26 Rps27l Rps27rt Rps29 Rps5 Rps7 S100a10
S100a6 S100g Sat1 Scd2 Scin Sdc1 Sdcbp2 Sem1 Septin5 Serpinb1a Serpinb6a Sgk1 Skp1 Slc10a2 Slc13a1 Slc1a1 Slc25a20 Slc25a24 Slc25a4 Slc26a2 Slc28a2 Slc30a1 Slc34a2 Slc39a4 Slc3a1
Slc40a1 Slc44a4 Slc51a Slc51b Slc52a3 Slc5a8 Slc7a9 Smim15 Snrpd2 Spink4 Spint2 Sprr2a1 Sprr2a2 Sqle Sqstm1 St3gal4 Stk17b Suox Taldo1 Tax1bp3 Me1 Tcim Tm4sf20 Tm4sf4 Tmem117
Tmem238l Tmem45b Tmigd1 Tmsb10 Tmsb4x Trim15 Tspan1 Tspan3 Tspan8 Tuba4a Txnip Ubc Uba52 Upp1 Vnn1 Wdr1 Xpnpep2 Ywhaz

Down-regulated or lower (281):
Ckmt1, Dnase1, Sec14l2, Ptgr1, Mocs2, Reep6, Selenop, Apoc2, Rmdn3, Lamp1, Igha, Agmo, Bbox1, Ppp1cc, Gip, LOC100504952, Acat1, Gstm3, Ociad2, Naprt, Cck, Kdelr1, Ifi30, Ak3, Spink1,
Cyp4v3, Dgat1, Uqcrc1, Cyp2c68, Ndufa1, Smad4, Abcd1, Cyp1a1, Adh4, Plac8, Tuba1b, 1810055G02Rik, Gde1, Slc27a2, Slc4a7, Slc7a7, Enpp3, Sgpl1, Slc2a5, Slc5a1, Slc46a1, Ndufb3, Spns2, Cat, Gda,
Casp6, Ahcyl1, Ddc, Lyz1, Tm6sf2, Prdx5, Cyp3a25, Pgk1, Cyp3a13, Cyp2c29, Ndufa5, Npc1l1, Smpdl3b, Cyp3a11, Cyb5r3, Neat1, Dhrs1, Nat8, Apoa1, Acaa2, Gstt1, Nat8f5, Otop3, Epb41l3, Dap,
Slc25a45, Rdh7, Mia2, Tmem263, Ppa1, Slc13a2, Ugt2a3, Rbp2, Reg1, Lpgat1, Mttp, Tm4sf5, Sec24d, Sult1b1, Gsta4, Ca4, Gstp1, Adipor2, Dhrs4, Rnf186, Gpx1, Cbr1, Slc6a8, Khk, Ace,
Fcgbp, Ubb-ps, Alpi, Gpat3, Pcyt2, Creb3l2, Rnaset2b, Igsf23, Glod5, Copb2, Dbp, Fam234a, Anpep, Cd81, Prpsap1, Chgb, Mdh2, Papss2, Txn1, Casp3, Fth1, Oaz1, Slc26a6, Chdh, Psme2,
Cyb5b, Cideb, Cdc50b, Ephx2, MARC2, Ccl24, Aco1, Aadac, Aldh1a1, Cldn15, Surf4, Fabp2, Lap3, Slc16a10, Ugt2b35, Retsat, Prxl2a, Akr1c13, Cd36, H2-L, Fbln1, Defa29, LOC433053, Apoa4, Hadh,
Eno1b, Slc3a2, Atl2, Ugt1a10, Lct, AU040320, Ugt2b5, Pcbp1, Olfm4, Leap2, Slc27a4, Selenow, Crip1, Slc6a20a, Fabp1, Pigr, Acsl5, Cdr2, Cyp2j6, Slc37a4, Ugt2b34, Gvin5, Akr1c19, Pacsin2, Mme,
Ifi27l2b, H2-Q2, Ada, Gpx4, Gm13363, Gsdmd, Slc15a1, Cgref1, Ak2, Lypd8l, Acy1, Hspd1, Cps1, Tmem37, P4hb, Scp2, Dynll2, Srsf5, Tma7, Arg2, Ugdh, Gsta1, Plpp1, Akr1c12, Myo7b,
Creb3l3, Hsd17b6, Ifit1, Susd2, Mogat2, Guca2b, Slc2a2, Gstm6, Adh6a, Prap1, Slc5a11, Nfe2l2, Slc36a1, Slc5a12, Pkm, Maoa, Ifit1bl1, Sec23a, Acbd4, Dio1, Sec31a, Acad11, Ms4a10, Cyp2b10, AY761184,
Plekhf1, Reg3a, Tpi1, Ap1s3, Bpnt1, H2-T7, Aldob, Apoc3, Tmem86a, Slc7a8, Treh, Cyp2d26, Fmo5, Xdh, Bst1, Slc43a2, Mup7, Asah2, Mertk, Cda, Ckb, Prkg2, Glud1, Me2, Dgat2,
Cyp2c65, Maob, Cyb5a, Sec13, Ano6, Pgam1, Mcfd2, Arl14, 0610005C13Rik, H1f0, Ggt1, Nat8f4, Gstk1, Retreg1, Iyd, H2-T13, Sema4g, Isg15, Tmbim6, Adh1, Idh1, Sco2, Tmem41a, H2-T3, Slc25a15,
Slc5a4a, Dstn, Phyh, GM19420, Copz1, Ces1f
